Gene list: Clofibric Acid-448 mg/kg in Corn Oil-Rat-Heart-3d
Species: Rattus norvegicus
Database: Enrichr library DrugMatrix
Set type: genes differentially expressed in rat or human cells and tissues after a compound
Resource: https://ntp.niehs.nih.gov/drugmatrix/

Up-regulated or higher (317):
Anp32a, Hip1, Cd36, Sod1, Pdlim1, Ifit3, Hadh, Msh2, Tep1, Tfg, Son, Apbb2, Ucp2, Shank3, Adora3, Ctla2a, Mrps5, Lypla2, Cdh13, Foxa3, Nptn, Map3k12, Fblim1, Pnpla2, Actn2,
Tob2, Dnajc15, Mrpl18, Txlnb, Pklr, Ebf1, Kmt5a, Chchd4, Nt5e, Dcph1, Pfkm, Hspa8, Klf9, Hspb7, Rabl6, Mmp2, Ivns1abp, St3gal5, Pcsk7, Msi2, Rack1, Ghdc, Clns1a, Abra, Cpd,
Rps19, Chrna1, Cebpd, Pycr2, Samd4b, Tsc22d4, Qki, Sptbn1, Ttn, Pcyt1a, Kcnk3, Mau2, Isg20l1, Hcfc1r1, Rpl39, Fhl1, Phospho1, Top1, Cfl1, Xirp1, Lamp1, Atp5pb, Cox5a, Abi1, Bach1,
Park7, Vps51, Nlgn2, Depp1, Inpp5a, Cdk19, Eci3, Dapk1, Cidea, Cyp26b1, Agrn, Aqp7, Hectd1, Sdhd, Ccl2, Trio, Stat3, Got2, Desi2, Mlycd, Cox18, Ak3, Ccnt2, Gldc, Efr3a,
Hmga2, Papola, Pfdn1, Adamts1, Inha, Serpini2, Baat, Decr1, Slc35f5, Srrm2, Pdk4, Zcchc7, Psmb7, Mpc1, Acvrl1, Tpt1, Pdpk1, Pabir1, C1qbp, Acadl, Acadvl, Asxl1, Smad5, Pdlim3, Rbm25l1,
Acsl1, Crym, Med1, Pxmp4, Camk2g, Wdfy1, Usp2, Ppp3ca, Snx3, Ndufa3, Ddx6, Pgk1, Ldb3, Dcn, Nf1, Acox1, Cd47, Ints13, Dot1l, Csrp3, Pld2, Lmcd1, Crat, Scn4a, Slc25a3,
Pts, Acta1, Hspa4, Clcn1, RGD1561181, Abcc1, Ppif, Rps3a, Pcmtd2, Clic2, Inhbe, Atp6v1f, Ccdc80, Timm23, C1qb, Plcd1, Pdrg1, Atp5f1d, Gstm5, Hipk2, Eln, Parp2, Rpl10, Rhoc, Kgd4,
Abcb10, Glod5, Dynll2, Yaf2, Ednrb, Nptxr, Hspb8, Dab2ip, Tsn, Ppp4r3a, Gsta2, Usp18, Unc5a, Ube2e2, Nedd8, Cryab, Gstp1, Cdc42, Pdia3, Sorbs1, Cavin1, Rpsa, Ppp1r18, Pgap2, Rrad,
Fitm2, Plec, Rhoa, Mxd4, Anxa5, Pola2, Dhrs1, Nudt7, Mylk3, Tnfrsf12a, Sert1, Ifit2, Araf, Mgat3, Atp2b1, Gpihbp1, Ctsd, Tcf4, Nrep, Hnrnpa1, Lrg1, Palm2akap2, Myo9b, Tmed7, Ezr,
Alpk3, Ibsp, Wipf1, Lman1, Hspe1, Papss1, Hsf1, Cpt1b, Fxr2, Cavin2, Swi5, Atp5mc3, Enc1, Mag, Slc25a20, Dusp2, Cblb, Tacr1, Rab8b, Gda, Hand1, Rtn1, Mlip, Rps10, Cpt2,
Ddx24, Irf7, Mrpl45, Dsp, Hnrnpm, Hrg, Fkbp1a, Tgm2, Sec31a, Uqcc1, Itgb1bp2, Hadhb, Gmpr, Myl3, Eif3a, Ifngr1, Rtn4, Vps25, Mtmr9, Tnf, Ccn2, Banf1, Srsf5, Rpl10a, Etfb,
C17h6orf62-ps1, Lamp2, Enpep, Pdlim5, Atf3, Sars1, C1qc, Capn15, Dstn, Ndufb10, Mtus1, Pls3, Pecr, Stx7, Faap24, Dusp7, Wbp1l, Fstl1, Atp5mc2, S100a16, Rpl29, Samm50, Atp5mf, Retsat, Mrpl43,
Klf6, Chst10, Prdx2, Casq2, Idh3g, Rps15, Rims1, Herpud1, Cyp4b1, Oas1k, Cnot8, Tnni3, Fgl2, Vim, Isoc2b, Lyve1, Popdc2

Down-regulated or lower (283):
Id3, Plpp7, Smim3, Smtn, Pln, Eif5b-ps1, Fmc1, Paqr6, Atp5f1c, Sln, Nudt4, Smim7, Clybl, Tmem41a, Ndufs2, Pcbp1, Bmal1, Acat1, Rps20, Asb8, Sdcbp, Hspb6, Gpx3, Acadm, Tpm1,
Tpd52l1, Higd2a, Habp4, Adamtsl4, Rtl8a, Ivd, Vdac3, Wbp2, Txn1, Dnaja2, Tnni3k, Apoo, Vegfb, Hibadh, Ece1, Pgap6, Psmc5, Mavs, Cox7b, Selenop, Lamtor2, Wdr13, Plekhf1, Ldhb, Htra3,
Vdac2, Lix1l, Kank1, Bola1, Col6a3, Echs1, Copb2, Atp5f1a, Cd63, Tfrc, Rbis, Pkdcc, Dync1i2, Atp6v1c1, Furin, Ube2g2, Gnb1, RT1-Da, Kmt2b, Penk, Mfn2, Wdr1, Card19, Coa5, Fitm1,
Tmem126a, Usf2, Hnrnpk, Fabp4, Ptpn11, Ltbp4, Itm2c, Scp2, Myadm, Tmcc2, Mtch2, Pccb, Hmgn3, Cops9, Ccni, Bri3, Rnpep, Ldha, Hdac5, Ankrd10, Akap17a, Dcxr, Btbd1, Ube2b, Tmem11,
Dhrs7c, Tsen34, Auh, Tppp3, Ndufb8, Acss2, Atp5mc1, Mrps35, Adprhl1, Ypel3, Guk1, Prcc, Slc38a2, Rmnd5a, Mrpl15, Atp1b1, Uqcrc2, Ccl6, Ccng1, Txnip, Man1c1, Nek7, Ptgr2, Tmod4, Calm3,
Tle5, Obscn, Sugp2, Pxmp2, Sod2, Cox7a2l, Trim72, Itga7, Commd8, Cdv3l1, Rtn2, Sik1, Hspa5, Ctbp1, Kiaa1191, Ankmy2, Ywhag, Sdhb, Mrps31, Cd74, Pde4dip, Hmgn1, Rbm39, Ndufa10l1, Spink8,
Ndfip1, Phb2, Canx, Nnt, Col4a5, Sparcl1, Lmod2, Ndufb11, Mrps7, Ap1s2, Fundc1, Anp32e, Otud4, Ndufv2, Apln, Dusp3, Chpt1, Klf4, Rps6, Gbe1, Ppa1, Cox8b, LOC685548, Use1, Bpnt1,
Id1, Psmb3, Psma6, Fhl2, Bcas2, Tmem14c, Tmem65, Mdh1, Fth1, Ppfibp1, Tns1, Cxxc5, Cr1l, Apoe, Igfbp5, Fos, Cd1d1, Hrc, Tmem134, Rpl6, Dpp7, Bag3, Poglut3, Pacc1, Vegfa,
Ccdc141, Hopx, Pitpnb, Hhatl, Pkig, Gpc1, Sox18, Timm10, Akr1a1, Ndufb7, Tmem38a, Sparc, Snrpb, Fbxw5, Pla2g5, Rere, Ndufa5, Prph, Marchf6, Dram2, Ppp1r3c, Zfp36l1, Acyp1, Chtopl1, Ndufb5,
Zfand6, Ddi2, Fbh1, Cycs, Zeb1, Spop, Dlc1, Prkd3, Coq10a, Rab6a, Dync1li2, Ndrg4, Ugp2, G0s2, Amfr, Cxcl12, Nap1l4, Rps11, Ciapin1, Cavin3, Map2k1, Fam120a, Akt1, Immt, Mrfap1,
Aldh6a1, Dock9, Chchd3, Cdc50a, Slc25a4, Cox6a2, Mrpl28, Ccdc47, Ppp1cb, Maf1, Rcan2, Cx3cl1, Rnase4, St3gal6, Schip1, Sumo3, LOC690109, Egln1, Acads, Cox14, Xpo7, Agl, Tcea3, Cisd1, Pole4,
Fam111a, Ndufaf8, Nexn, Laptm4b, Mcee, Me3, Anapc5, Kat2b
